KYAT1
Homo sapiens, Harmonizome dataset LINCS L1000 CMAP CRISPR Knockout Consensus Signatures

kynurenine aminotransferase 1 (NCBI Entrez Gene Database, 883)

Link: https://ncbi.nlm.nih.gov/gene/883
Set type: gene perturbation
Association: gene-gene associations by differential expression of gene A following perturbation of gene B
Measurement: gene expression by L1000 assay

Increased expression (250):
S100P, CEACAM6, COL11A1, FXYD3, TLCD3A, EGR3, FABP4, TBX2, VCAM1, EMP1, TFRC, COQ8A, DLD, GREM1, IARS2, H1-2, ID3, PAPSS2, RTN2, ATF3, PMP22, HNMT, CA2, TFPI, CEMIP,
TRIB2, S100A7, GRAMD2B, KLF4, AKAP12, TM4SF1, LXN, MDFIC, LAMA4, SERPINF1, LEF1, COL10A1, COL15A1, TNNT1, EGR1, H2AC6, GLT8D2, VWF, LDB2, IGFBP4, ACTA2, BICC1, ATP2A2, TIMP3, NMD3,
KIFAP3, ANOS1, COL6A3, CD55, LCP1, SEMA3C, DNAJA3, CTSK, KYNU, LHFPL6, UTP14A, MAFB, H2BC12, ECM2, NR4A2, COL5A1, RRM2, CSRP3, H2BC5, CHST15, LOX, ROBO1, PTGER4, ATP6V1C1, SATB2,
PRRX1, NUPR1, SNAI2, SFRP4, ZNF106, BIRC3, PHLDA1, EGFL6, CCN2, CCNA2, CEACAM5, ADAM12, SPRR3, FEZ2, DACT1, SPON1, COL5A2, H2BC9, TACSTD2, ADI1, PCOLCE, EGR2, MMD, CSGALNACT1, PCMTD2,
DCN, CD36, KRT19, FOSB, EMCN, TMPRSS2, FBN1, CHPT1, TSC22D1, RALBP1, C1S, PSCA, SMPDL3A, CDH5, CXCL13, VAMP8, NID2, CYP1B1, SCD, SLC2A10, DHRS2, CDH11, NID1, COLEC12, MMP1,
MSH2, EDNRA, ITGA6, LYPD3, MMP13, RCAN1, SLC38A2, IRS2, SH3YL1, ZNF185, PKIA, VPS28, RHOBTB3, CEL, ADCY3, SPARCL1, GBP2, FBLN1, ASXL2, SRP72, ENOPH1, LAMB1, CRISP3, AEBP1, EEF1A2,
NDUFS2, UXS1, NR4A1, SLC19A2, TOB1, HSPA4, GRB7, SLC25A46, ENPP2, SPATS2L, DNAJB9, DUSP5, TFAP2C, C1R, IGFBP5, CASK, GNS, TNC, SCEL, XBP1, OLFML2B, ADGRL4, PTGES, PNMA1, RBMS1,
SELL, EPHA3, GABRE, PDK4, B3GNT2, UQCRC2, PI4KA, FGF13, C7, OAS2, SLC6A14, LAMP3, AFG2B, COL4A2, OSBPL3, MEF2C, ADIRF, SLC1A4, DLX2, ST13, ARNT2, DOK5, PDZD2, RPS6KA3, IL1RN,
SORD, RREB1, FOXN3, HAT1, ADGRF5, DOCK9, COG7, GOLM1, TGFBI, FKBP4, PRKAR2B, CITED2, PLAU, VAMP7, DDR2, SERTAD2, MID1IP1, ASAP1, SLC9D1, EPYC, ALDH5A1, DCP2, NUDT4, POSTN, TBC1D4,
MYBPC1, SHC1, PLXDC1, MGLL, PDE2A, PTEN, OPN3, IL6, NRCAM, EIF3J, HILPDA, HSPA1A, CRYBG1, TBX3, FAS, MEOX2, PTPRM, NUSAP1, GEM, MED1, SCNN1A, NBR1, ASNS, WFDC1, RGCC

Decreased expression (249):
RB1, BEX1, NVL, WFDC2, SNCA, UCHL1, TUBA4A, ALDH1A1, RELN, SNAP25, ARID4A, MAP7, TFPI2, APMAP, LGALS1, OLFM4, VNN1, MBL2, CX3CR1, GCA, CD8A, MT1X, TUBB2B, PLEKHB1, BCHE,
SNRPB, CACNA2D2, GSDME, LSM5, SERPINA1, TXNIP, NFKBIE, ABCB1, ZNF721, TUBB4B, CIAO3, CRP, ATP8B1, DEGS1, PPP1R14B, NKG7, KIF1A, IGFBP6, RPS4Y1, ESR1, MSRB1, PFN2, ABHD17A, HAMP, GSTA1,
CCND2, FBXW12, PRG2, HAUS2, TLR2, APOA1, ZNF22, MT1F, ZNF160, C9, ZIC1, MSN, HAL, CSNK1E, PRR11, CYBA, CDCA4, AIF1, PCSK1N, KIAA0930, H2AX, DACH1, RAPSN, PLAAT1, RNPS1,
HOMER3, INA, LDOC1, NKX2-1, GLB1L2, SERPINA7, RALGDS, TRAPPC3, ARHGDIB, MZT2A, DPEP1, ADGRG6, TYROBP, NARF, FBXO2, KLK5, IDH3B, RBPJ, OXTR, FBN2, SDS, MYBL1, ETNPPL, RPS14P3, SCAND1,
GNLY, GSTP1, PPM1B, NKX2-2, UGT2B17, KCNMB1, KCNJ16, PRUNE2, ARHGAP29, ALB, UGT2A3, VTCN1, CYP4F3, GZMH, ZNF91, PCP4, ALDH8A1, MT1HL1, MT1H, RBPMS, CD300A, CREB5, VSIG4, ASCL1, DIRAS3,
LST1, FABP1, LHPP, NRIP3, FRS2, RRAS2, NSG1, SEC61B, TNFRSF1A, SALL1, PXMP2, CDH2, ATP5MG, PIP, PADI2, SH3BGRL, PON3, OTUB1, RP2, SLC3A1, PXDC1, PNMA2, B9D1, RTN1, SLCO4C1,
UGT2B4, ASGR2, GCLM, RNF24, ACP6, SPART, HP, BEX3, TESC, LYN, ATP5ME, UGDH, FPGS, CHD4, TEX10, NACAD, SI, NUBP2, QDPR, APOB, SLC37A4, RBKS, PPIE, MRPL23, ABCA2,
WDTC1, VDAC3, TUBA1A, SIVA1, SYBU, CCL5, THNSL2, CES1, SNRPA, HMGB3, INSM1, OXA1L, IGFBP1, SPON2, RPS17, ME1, NDUFS6, PLEKHJ1, TNFSF13, TBCB, SLC38A1, PTHLH, WFS1, CST3, FGL1,
TBCD, LMNB2, ZBTB20, JMJD6, ALOX5AP, PACSIN3, CTBP2, CSF3R, RNASE2, VPS13A, GINS1, ZNF580, MTTP, PRTN3, ITIH1, SNRNP70, TCEAL2, IGSF1, BPHL, MTARC1, PPP1R9A, METTL17, HNRNPH1, RAB11FIP5, IRX5,
IGHMBP2, OGFOD3, SPINK2, CD14, ERBB4, AKR1B1, ARID5A, LYPLA2, GPSM2, CD8B, CDS2, NINJ1, ARHGEF40, PDZK1, FST, HMGB1, SEC62, TGIF1, ITM2B, ITGA3, SLC7A5, MPST, GAL3ST1, RALY
